SA-1458902
Homo sapiens, Harmonizome dataset LINCS L1000 CMAP Chemical Perturbation Consensus Signatures

Set type: small molecule perturbation
Association: gene-small molecule associations by differential expression of gene following small molecule perturbation
Measurement: gene expression by L1000 assay

Increased expression (1):
C5

Decreased expression (3):
NFKB2 PARP2 EPHA3
